Ck substrates major pathways signaling, PMC5968562 (Table1)
Homo sapiens, Enrichr library Table Mining of CRISPR Studies

Study: PMC5968562
Set type: hits from tables of published CRISPR screens

Genes (31):
LRP6 CARD11 CDK5 CTNNB1 YBX1 BACE1 RELA SQSTM1 FADD BCL10 CREB1 RIPK1 LRRK2 MYC PRKN SNCA CDH1 DEPTOR YWHAZ CDC25A KCNIP3 TNFRSF1A APC TP53 JADE1
MDM2 TNFRSF1B FOXO3 MALT1 YWHAQ MDM4
